Early-Stage Escc Non-Malignant Esophagitis GSE104926 1
Homo sapiens, Enrichr library RNAseq Automatic GEO Signatures Human

Study: GSE104926
Set type: genes differentially expressed between conditions of a GEO RNA-seq study

Up-regulated or higher (250):
HLA-DRB3 METTL26 UPK3BL1 NTSR1 LMTK1 OGFOD3 KRT8P44 NSUN5 PNMA3 NPAP1P4 GPHN OBSL1 ELOVL4 P2RX1 NFU1 CDA SLC67A1 RP11-715L17.1 IGSF8 ADISSP CTRC RP11-12A20.6 RP11-613M10.9 ELOA2 SPATA20
SIRPAP1 GSDMD ZNF768 FOXE1 IGF2 NLGN2 PRSS50 MGMT PNPLA7 EHMT2 FAM20C KRT8P5 EEFSEC NHLH2 MAEA ANKRD34A CFAP410 P2RY11 CTD-2302E22.5 STIMATE-MUSTN1 JSRP1 KCNN1 XKR8 UNCX AC118758.1
HCN2 E4F1 TMEFF2 RP11-432M8.5 BHLHE22 CAPG RP11-1212A22.1 AP3B2 MYO7B RP11-452D2.2 TPSAB1 MROH4P RP11-536P16.5 FAM27E3 ASCL2 WDR54 GARIN4 NFKBIE NR4A1 EMILIN3 FATE1 RP4-559A3.7 SPATA31C1 GLI2 RP11-597A11.4
SMIM5 CLEC14A ZNF764 IGHE HAND1 LINC02572 MRPL23 ABL1 GARIN5B TMEM151A CMTM5 ZDHHC11 AJUBA SCNN1A PLA2G15 RP11-235E17.2 IGDCC4 RAB24 MGAT2 CFAP65 PLA2G2E ABTB1 SLC34A3 UBXN6 AC005077.14
SLC12A7 SLC6A18 RBMXL3 SLC35E2A TEKT4P2 STN1 ANKRD9 FOLR3 ANO8 MIER2 STRN4 SLC6A8 PPP1R12C JPH1 KDM4B SACK1E KRTAP4-4 EGR2 RUNDC3A KCNQ1 BCL9 STX10 RTEL1P1 AC104057.1 CTF1
MAP2K3 RFNG H3C8 TEPSIN RP11-163O19.8 CTRB1 SULT1A2 MAPK12 TPD52L2 FRMD8 SRPK3 GTF3C5 MCRIP2 MED15P7 SLC4A3 NOD2 PLVAP ELOA3P SDCBP2 INSL3 RP11-419C19.1 SLC35D3 TEN1 FAM110D DXO
AIRIM DUSP29 RTEL1 RHBDL1 DRD2 PEPD BAX SPDYE2B ZBTB45 MBD3L3 SBNO2 INPP5J TTLL8 FANCF BCKDK TIMM29 SLC4A2 BORCS8-MEF2B TMEM175 HPCAL1 B3GNT9 CRH SLC6A12 TDRD6 HCAR3
LONRF2P1 RCAN1 RP11-690I21.3 NCF1 PDLIM7 PNKD TCN2 NBPF4 FAIM2 POFUT2 TNFSF9 PI4KAP2 ACO2 EEPD1 TMEM72 IMPDH1 OXCT2 STMN3 MST1R NHSL1 BTBD2 SNAPC4 AC007325.1 SEMA4G GPR62
LCN8 IQCE SOX12 SLC2A4 AC136616.1 ACP5 EPHB4 FOXN4 WFDC5 SELENOO EGR4 CLDN9 PBX4 MAN2A2 CYP2D8P TRAPPC14 WASH6P CLDN5 GPRASP2 MVK TMPRSS9 MCM2 PRRG3 CBX3P2 CLDN19
TMEM44 C14orf180 PRAMEF25 ADGRA2 MNX1 CLCNKB GGTLC2 NUDT16L1 ZNF784 INHA ANKRD26P3 DNAI2 NXN TSPAN17 FAM166AP5 FAM117A MGLL APOBEC3A FEM1AP4 ZBTB7B DTX2P1 GIMAP1-GIMAP5 IGHG4 AC079355.1 ADGRB1

Down-regulated or lower (250):
AASDHPPT ABCB1 ACVR2A AKAP11 AKT3 ALB AP3B1 API5 APPL1 ARAP2 ARHGAP19-SLIT1 ARHGAP5 ARRDC3 ASB3 ASTN2 ATAD2 ATE1 ATP5F1C BDP1 BET1 BMS1P17 BROX BRWD3 BTRC BZW1
BZW2 CALM2 CBR4 CBX3 CCDC186 CCDC7 CD200R1 CD2AP CD36 CDC42SE2 CEP128 CEP135 CFAP69 CH17-258A22.4 CHD9 CHIC1 CLIC2 CLN5 CNOT6L CPQ CTC-493P15.2 CTSC CYP39A1 DCLRE1A DCUN1D1
DDHD1 DDX21 DEK DNAH8 DOP1A EEA1 EED EFCAB13 EFHC1 EIF5B ENKUR ERICH3 ERLIN1 ERMARD ESF1 EXOC6B EXOSC7 FAM13B FAM81B FANCL FOXN2 FRYL FXR1 GLMN GPBP1
GPR141 GTF3C3 GYPA HAT1 HEMGN HIGD1A HNRNPA1L3 HNRNPA3 HS2ST1 HSDL1 HSP90AA1 HSP90B1 HTN1 HTRA4 IFT80 IPCEF1 IPO7 IQCB1 KIF15 KLF12 KLHL41 KPNA3 LARP1B LARP4 LIN54
LRCH1 LYPLAL1 MAGOHB MAN1A2 MBOAT2 MDH1 MED13 METTL15 METTL25 MINDY3 MIS18BP1 MKLN1 MORC3 MORC4 MT-ATP8 MT-ND6 MTHFD2L MTND1P23 MTRNR2L13 MTRNR2L7 MYH4 MYL1 MYSM1 N4BP2L2 NAPG
NCBP1 NDUFA12 NEMF NPM1 NPM1P25 NR3C1 NRAS NT5C3A NUCKS1 NUP107 NXT2 OARD1 OFD1 OR2B4P ORC4 OTOGL PARP15 PCMTD1 PCSK5 PDCD10 PDZK1 PHF10 PICALM PIGN PLEKHS1
PLGLB2 PLN POGLUT1 POLR2B POMP PPEF1 PPIP5K2 PPP3CB PPP6C PRKACB PRR4 PSMD1 PTPN22 PTRH2 PTS PUS7L PZP RAB27A RAD21 RALGPS2 RANBP2 RAP1A RBM41 RCHY1 REEP1
RESF1 REV3L RLIM RMP64 RNPC3 RP11-14I2.2 RP11-23E10.4 RP11-47I22.4 RP11-484L7.2 RPS10-NUDT3 SCEL SCFD1 SEC62 SFT2D2 SHOC2 SHPRH SKA3 SLC15A2 SLFN14 SLTM SLU7 SMAD5 SMARCA5 SMC3 SNRPF
SNX6 SPECC1L-ADORA2A SSB STAU2 STON1-GTF2A1L SWT1 SYNCRIP TAF7 TARDBP TARS3 TAX1BP1 TBC1D15 TBCEL TECRL TEX9 THAP12 THOC2 THUMPD1 TIGD1 TOP2B TPH2 TSNAX TTN UBA6 UBE2N
UBE2Q2 UBR1 UGT8 UPF2 UQCRB USF3 USP1 USP12 USP15 USP8P1 VAMP7 VPS13A WDR41 XPO1 XRN1 ZC3H12C ZFP62 ZFY ZGRF1 ZMYM4 ZNF252P ZNF33A ZNF770 ZNF772 ZNF845
